# MGS1401 Murine muscle 4d post treatment TLR4 agonist GLA SE v control PBS treated GSE43373

Organism: Mus musculus
Source: Enrichr library SysMyo Muscle Gene Sets
Set type: genes differentially expressed in disease samples or models against controls
Resource: http://sys-myo.rhcloud.com/

Up-regulated or higher (253):
Abcg1, Abi1, Abracl, Acod1, Actr3, Ada, Adam17, Adamts5, Adgre1, Adgre4, AF251705, AI467606, AI607873, Aif1, Akr1a1, Alox5ap, Anxa4, Apobec1, Arhgdib, Arl6ip1, Arpc2, Arpc3, Arrb2, Asah1, AW112010,
B2m, B4galt6, Basp1, BC028528, Bst2, C1qb, C1qc, C1ra, C3, C3ar1, Calhm6, Casp1, Casp8, Ccl11, Ccl5, Ccl6, Ccl7, Ccl8, Ccl9, Cd14, Cd200r4, Cd300lb, Cd44, Cd48, Cd52,
Cd53, Cd68, Cebpd, Cers6, Cfp, Clec10a, Clec4a3, Clec4d, Clec4e, Clic1, Cmtm3, Col4a1, Colec12, Coro1a, Cotl1, Crlf2, Csf1r, Cstb, Ctsb, Ctsc, Ctsh, Ctss, Cyba, Cybb, Dck,
Dtx3l, Efhd2, Elf1, Emp3, Eps8, Evl, Exoc3l4, Fap, Fcer1g, Fcgr1, Fcgr2b, Fcgr3, Fcgr4, Fermt3, Fgl2, Fnip2, Folr2, Fpr1, Fyb1, Gbp3, Gbp7, Gm20559, Gmfg-ps, Gns, Gpr65,
Gpsm3, Grn, Gzma, Gzmb, H2-D1, H2-DMb1, H2-Eb1, H2-K1, Hcfc1r1, Hck, Hexa, Hexb, Hk3, Hpse, Iah1, Icam1, Id2, Ifi202b, Ifi204, Ifi35, Ifi44, Ifi44l, Ifih1, Ifit1, Ifitm2,
Ifitm3, Ighm, Igsf6, Iigp1, Il10ra, Il10rb, Il18, Irf7, Irf9, Irgm2, Isg20, Itgb2, Klf2, Klf6, Lamp2, Laptm5, Lasp1, Lgmn, Limd2, Lipa, Litaf, Lmo2, Lpxn, Lst1, Ly6a,
Ly86, Lyl1, Lyn, Lyz2, Man1a, Man1c1, Man2a1, Marcks, Marcksl1, Metrnl, Mfsd1, Mndal, Mpeg1, Ms4a4b, Ms4a4c, Ms4a6b, Ms4a6d, Ms4a7, Myo1f, Nagk, Ncf4, Nfkbie, Nherf1, Nid1, Ninj1,
Nrros, P2ry6, Phf11d, Pik3r5, Pip4k2a, Pirb, Plac8, Pld4, Plek, Pltp, Pomp, Ppib, Prkcb, Prss23, Psmb8, Psmb9, Psme1, Ptpn18, Ptpn6, Ptprc, Rab5c, Rab8b, Rac2, Rap1b, Rap2b,
Rasgef1b, Rbm7, Rgs10, Rgs18, Rgs19, Rilpl2, Rassf4, Rnase6, Rnf213, Rtp4, S100a10, S100a13, Saa3, Samd9l, Samhd1, Scpep1, Sdcbp, Sec24d, Selenop, Serinc3, Sh3bgrl3, Shisa5, Shtn1, Slc11a1, Slc15a3,
Slfn2, Slfn4, Slfnlnc, Snx5, Spi1, Stab1, Stat1, Tagln2, Themis2, Tifa, Tlr1, Tlr2, Tmem106a, Tmem86a, Tmsb4x, Tram1, Trim30a, Txndc17, Tyrobp, Ucp2, Unc93b1, Usp18, Vat1, Vim, Vsir,
Was, Wfdc17, Ywhaq

Study: GSE43373
